KLHL14
Homo sapiens, Harmonizome dataset LINCS L1000 CMAP CRISPR Knockout Consensus Signatures

kelch-like family member 14.  (NCBI Entrez Gene Database, 57565)

Link: https://ncbi.nlm.nih.gov/gene/57565
Set type: gene perturbation
Association: gene-gene associations by differential expression of gene A following perturbation of gene B
Measurement: gene expression by L1000 assay

Increased expression (248):
SSBP2, KRT17, SERPINB5, SOX9, S100P, NFATC3, KRT5, GJA1, TRIM29, LTF, SERPINA1, FXYD3, CEACAM6, GABRP, KRT14, DSP, S100A9, TUBB2A, TM4SF1, SNAI2, AKR1C3, KRT16, MAP7, IKBKE, COLEC12,
RRS1, CD52, CSTA, JCHAIN, ALOX5, TACSTD2, KRT6B, ADM, AQP3, CCN2, MAGEA3, H2AC6, ECM1, KRT15, S100A7, FBLN1, AKR1C2, HPGD, ITGB4, ID1, PDGFRB, POU2AF1, PSCA, GPRC5A, KRT6A,
PERP, EPB41L4B, HMGCS2, KRT23, GADD45A, XYLT1, COG7, CHAC1, LEF1, SLPI, SRC, GPX2, S100A8, H1-2, DSG3, PDGFRA, COL6A3, SAT1, COMT, COL5A2, AKR1C1, KRT19, PPARG, CD59, MCOLN1,
S100A2, LHFPL2, A2M, GSN, SPRR3, KCNN4, TUBA4A, ACTA2, PAX5, FST, BAMBI, H2BC5, HTRA1, LYPD3, IGLL1, TFRC, CYP1B1, MMP11, ELF3, SCPEP1, CAMK2N1, RALB, EFEMP1, RAB25, RGCC,
BGN, KYNU, LAMB3, PPL, PRPF4, INHBB, ABCG1, FOXC1, RIN2, PMP22, PI3, FABP4, LRRN3, HERPUD1, ASPN, SPINK1, FEZ1, MZB1, RRAGD, H2BC9, TOB1, SH3GLB2, KRT7, ANXA2P2, ITGA6,
CTSK, WFDC1, C1orf116, UXT, CAST, ANXA1, SGCE, SWAP70, SPATS2L, BTG1, NEBL, AEBP1, LGALS3BP, HSPA6, TPD52, JAG1, SORBS2, C1QA, SPINK2, SIK1, POSTN, GRB7, HK2, C5AR1, UPK1B,
NDUFA8, TOX3, HDHD3, REEP5, CHGB, EMP1, PLXNA1, IL1RN, SPOCK1, SPINT1, IRAG2, CEL, DCN, FGFR3, ANGPT1, TSPAN1, LCK, FN1, WNT5A, ATP6V1H, SLC3A2, SPRR1A, IRF6, COCH, CD14,
ATP11B, CD69, WLS, ETHE1, PCOLCE, ESRP1, NGRN, CALB2, ZNF331, MMP19, AMDHD2, RBM34, HSD17B2, ERMP1, ECM2, CEACAM5, IRF5, CHI3L2, PALLD, BLNK, FBLN2, IFRD2, ABHD4, PDZRN3, TCN1,
LAMC2, SDC2, LUM, PHLDA1, CD84, TRAPPC6A, AVPI1, TUBB3, CD79A, NDRG2, SLC2A1, CD248, HOPX, H2AC14, PTPN7, LCN2, RRAS, TGFBI, BSG, EPS8L2, GNLY, PIGR, CYB5R1, MFAP2, CCL13,
MAF, KRT8, FDX1, MSMB, ZNF91, TP53I3, BLVRB, KLF4, JUNB, SERINC5, AKR1B1, CPA3, GJB3, FSCN1, IER5, DYNC1LI2, LRRC15, PLEKHJ1, CCNG2, SPRR1B, FGFBP1, PLPP2, ATP6V0D1

Decreased expression (249):
ESR1 AKAP8 LSM5 ALDH7A1 BCHE SPRED2 ARID4A PCK1 PDZK1 EMX2 FIS1 MATN2 GFRA1 SACS ADAMTS1 SUB1 CD1E EIF1AY SST RBPMS RPS4Y1 PENK OLFM1 SLC3A1 GNAI1
UGT2B28 ENPP1 UGT2B4 COQ8A SEMA4C ABCB1 AOX1 UCP2 ST3GAL6 CDH2 BST2 LGALS13 COPS7A CTH DEGS1 WT1 PAN2 KIF1A TYRP1 FGFR1 TFAP2C CSGALNACT1 SERPINB8 ENPEP IL6R
ARHGAP29 MPPED2 DZIP1 TEAD4 EHHADH GREB1 PRUNE2 ANKRD11 HAL PITPNC1 PLA1A ME1 UGT2A3 ASCL1 WFDC2 ARG2 KCNJ16 NANOG SHCBP1 AASS ADGRA3 MYO5C L1TD1 WWTR1 NLGN4X
PROM1 SLC2A2 POLR3G SOX17 ADGRG6 ERLIN2 TXNDC9 ALDH8A1 HERC5 DCPH1 NSG1 NOTCH2NLA PAPOLA PBK REG3A OXTR HOXC10 BRD4 HMGB1 SLC38A4 NUDT15 ATP6V1D IMPA2 GAL MBL2
KLHL41 DPYS RERE AKAP12 MT1M NKX2-2 CLGN RNPS1 HOXC6 CEP43 DIRAS3 PLAAT1 ADAMTS3 GPR88 ABCG2 CYP3A4 AXL IFITM3 CYP2B6 DLGAP5 CALCA CDH6 NUCKS1 ENO2 CYP2C8
CRIP1 AFM GBA1LP NLGN1 SLC26A3 CRP MMP16 CCND2 CXCL6 PBX1 NVL TFPI C9 NCAM1 TNFRSF10B EPAS1 HSPA4L MCUB IARS2 FASN ACAD8 CLU NETO2 FBXO11 CD200
ARHGEF10 ZNF443 CSPG4 LMO2 PROCR ELK3 HBS1L ADH6 MT1X ASRGL1 SMIM7 STK32B DRC8 ALDH1A2 KDM5D HOOK1 ADGRL2 HNRNPUL1 TENM1 MSLN NECTIN3 FABP1 TSPYL5 ZNF281 FABP6
EIF4G1 SETBP1 ACADSB ARG1 TFF1 GTF3A LECT2 SLC30A1 APMAP GPR161 MPHOSPH9 SEC61G KLK8 COQ2 CYP2E1 ACSM3 PODXL HSD11B1 GNAL SCG5 SLC16A10 MLF1 SYBU TAC1 CFHR5
SLC17A3 PAH DSC1 TMOD1 CPVL MBNL3 NAA15 ANGPTL3 PCSK1 SPRY4 SLC25A14 EPS15L1 SPARCL1 SEZ6L2 CASP10 CREB5 COL18A1 SNAP25 SLC22A1 BCAT1 USP1 DEPDC1 MNAT1 PPM1D SNRPE
CCDC47 MRPL36 RNF138 EGR3 CNOT2 MTTP ERBB3 PIMREG F2RL1 RAD23A MBD1 USP13 ANGEL2 LANCL2 LPGAT1 HNRNPL TSHR MTMR9 DSG1 NUFIP1 F9 TMSB15A TYMS PACSIN3
